Rimonabant (Hydrochloride)_SW 900
Homo sapiens, Harmonizome dataset Tahoe Therapeutics Tahoe 100M Perturbation Atlas

Rimonabant (Hydrochloride) perturbation in SW 900 cell line (Tahoe Therapeutics)

Set type: drug perturbation
Association: gene-drug perturbation associations by differential expression of gene following drug perturbation
Measurement: gene expression by RNA-seq

Increased expression (100):
NAMPT, HIF1A, NPM1, OGA, PRRC2C, NAP1L1, HNRNPU, KDM3A, RNF145, HNRNPH1, MAP4K4, AHR, SMOX, SMAD3, TMEM156, ETV6, WAC, UBR5, CTNND1, CANX, PTMA, SUCO, B4GALT5, TPR, ETNK1,
DSCAM, TMSB4X, RICTOR, HELZ, GPCPD1, MCTP2, TRIO, EPS8, MYH9, RAD21, UBE2K, ZNF292, HSP90AB1, NEK7, ANKRD11, SPTBN1, OSMR, PNISR, TENT2, EIF3A, CENPF, MARCHF6, RAB8B, RBM39, MKI67,
FAM13A, BASP1, CAB39, EYA1, CDC73, AFDN, APP, PTGS2, ZMYM2, HDGF, ITGA1, PELO, HNRNPA2B1, ZFAND3, FNBP1, BHLHE40, PUM2, SDC4, CSDE1, PPP1CB, RBM25, ZFR, SEC23A, DHX15, EREG,
WTAP, PPP2R2A, COG5, TIAL1, COPA, BTAF1, MNAT1, RPL26, SPRED1, TFG, HNRNPR, LRRFIP2, WDR45B, AKAP10, SMURF2, YWHAE, TNKS, RUNX2, TAF1D, RAB1A, MAP4K5, NEMF, PICALM, PPP2R5E, PRELID2

Decreased expression (100):
GAPDH FN1 NRG1 NDRG1 FTH1 PHLDA1 HMGA2 P4HB FTL ZFP36L1 TMSB10 ZSWIM6 MRPS6 EGR1 RABGEF1 LIMCH1 INTS6 IGFBP3 STC2 VIM HMGA1 HILPDA CD55 MT2A PLIN2
KCNMA1 EFNA5 LOC102724023 GRB10 FOSB PDIA3 HSP90AA1 PABPC1 SLC5A3 HSP90B1 ATP2B1 VCL IFI27 PALLD SPDYA ABL2 ACTG1 PDE4D POTEF LOC112694756 MAP1B LRRC23 RASAL2 RPL35A SERPINE2
SLC35F3 GNAS FOS SLC2A3 ARIH1 RAB7A AEBP2 SLC38A2 TXNIP SCD RAI14 S100A6 IGF2 SEMA4A CTSD TENM4 ENO2 IL6 FOSL1 DSTN TPM4 GPATCH2L AHRR APBB2 CYP1B1
BSG APLP2 CXCL8 GFPT1 MYOF PDLIM5 TANC2 ZC3HAV1 ATN1 S100A10 MYO1E LOX TGFB1 POU2F2 GLUL PPDPF CUX1 UBAP2 PRKCA LGALS3BP PLCB1 EPAS1 MCL1 RNASEH2A ADIPOR2
